Gene set: 4EGI-1_CHP-212
Species: Homo sapiens
Database: Harmonizome dataset Tahoe Therapeutics Tahoe 100M Perturbation Atlas
Description: 4EGI-1 perturbation in CHP-212 cell line (Tahoe Therapeutics)
Set type: drug perturbation
Association: gene-drug perturbation associations by differential expression of gene following drug perturbation
Measurement: gene expression by RNA-seq

Increased expression (100):
- NRG1 (neuregulin 1)
- VCL (vinculin)
- IGF2 (insulin like growth factor 2)
- NALF1 (NALCN channel auxiliary factor 1)
- EXT1 (exostosin glycosyltransferase 1)
- CPED1 (cadherin like and PC-esterase domain containing 1)
- THSD4 (thrombospondin type 1 domain containing 4)
- PLAT (plasminogen activator, tissue type)
- LGR5 (leucine rich repeat containing G protein-coupled receptor 5)
- LSAMP (limbic system associated membrane protein)
- ACTG1 (actin gamma 1)
- FMN1 (formin 1)
- LINGO2 (leucine rich repeat and Ig domain containing 2)
- LRFN5 (leucine rich repeat and fibronectin type III domain containing 5)
- VMP1 (vacuole membrane protein 1)
- ZSWIM6 (zinc finger SWIM-type containing 6)
- PDE3A (phosphodiesterase 3A)
- ITGA1 (integrin subunit alpha 1)
- LPP (LIM domain containing preferred translocation partner in lipoma)
- ANTXR1 (ANTXR cell adhesion molecule 1)
- SYT1 (synaptotagmin 1)
- BPTF (bromodomain PHD finger transcription factor)
- PTPRK (protein tyrosine phosphatase receptor type K)
- PDE10A (phosphodiesterase 10A)
- SLIT2 (slit guidance ligand 2)
- PLPP1 (phospholipid phosphatase 1)
- IMMP2L (inner mitochondrial membrane peptidase subunit 2)
- FNDC3A (fibronectin type III domain containing 3A)
- AKAP12 (A-kinase anchoring protein 12)
- KLHL13 (kelch like family member 13)
- EEF2 (eukaryotic translation elongation factor 2)
- MEIS2 (Meis homeobox 2)
- HSP90AB1 (heat shock protein 90 alpha family class B member 1)
- GLCCI1 (glucocorticoid induced 1)
- ITPR2 (inositol 1,4,5-trisphosphate receptor type 2)
- ZNF804A (zinc finger protein 804A)
- BICD1 (BICD cargo adaptor 1)
- PTPRE (protein tyrosine phosphatase receptor type E)
- TCF7L2 (transcription factor 7 like 2)
- TRIO (trio Rho guanine nucleotide exchange factor)
- CACNA2D1 (calcium voltage-gated channel auxiliary subunit alpha2delta 1)
- DST (dystonin)
- NFAT5 (nuclear factor of activated T cells 5)
- PTPRD (protein tyrosine phosphatase receptor type D)
- PLCB1 (phospholipase C beta 1)
- PRKCA (protein kinase C alpha)
- AUTS2 (activator of transcription and developmental regulator AUTS2)
- TPM4 (tropomyosin 4)
- TPST1 (tyrosylprotein sulfotransferase 1)
- COL4A5 (collagen type IV alpha 5 chain)
- BCAS3 (BCAS3 microtubule associated cell migration factor)
- CCDC57 (coiled-coil domain containing 57)
- CADM2 (cell adhesion molecule 2)
- DNAH14 (dynein axonemal heavy chain 14)
- SP100 (SP100 nuclear body protein)
- UNC5C (unc-5 netrin receptor C)
- HSP90B1 (heat shock protein 90 beta family member 1)
- STK38L (serine/threonine kinase 38 like)
- EFNA5 (ephrin A5)
- RIGI (RNA sensor RIG-I)
- HNRNPU (heterogeneous nuclear ribonucleoprotein U)
- CEMIP (cell migration inducing hyaluronidase 1)
- RASSF8 (Ras association domain family member 8)
- EGR1 (early growth response 1)
- HIVEP2 (HIVEP zinc finger 2)
- DIAPH2 (diaphanous related formin 2)
- CACNB2 (calcium voltage-gated channel auxiliary subunit beta 2)
- MAPK10 (mitogen-activated protein kinase 10)
- NR4A3 (nuclear receptor subfamily 4 group A member 3)
- IGFBP3 (insulin like growth factor binding protein 3)
- GAB2 (GRB2 associated binding protein 2)
- SIK2 (salt inducible kinase 2)
- PACS1 (phosphofurin acidic cluster sorting protein 1)
- MBNL1 (muscleblind like splicing regulator 1)
- EXOC4 (exocyst complex component 4)
- THBS1 (thrombospondin 1)
- AMOTL1 (angiomotin like 1)
- RPS3 (ribosomal protein S3)
- TMTC2 (transmembrane O-mannosyltransferase targeting cadherins 2)
- PLEKHA5 (pleckstrin homology domain containing A5)
- MMP16 (matrix metallopeptidase 16)
- DGKH (diacylglycerol kinase eta)
- DNM3 (dynamin 3)
- TCF12 (transcription factor 12)
- CDH10 (cadherin 10)
- NPAS2 (neuronal PAS domain protein 2)
- TLE4 (TLE family member 4, transcriptional corepressor)
- PTPRG (protein tyrosine phosphatase receptor type G)
- FHIT (fragile histidine triad diadenosine triphosphatase)
- DACH2 (dachshund family transcription factor 2)
- LOC102724023 (glutamine amidotransferase class 1 domain containing 3B)
- FRMD4A (FERM domain containing 4A)
- TBC1D5 (TBC1 domain family member 5)
- COL4A2 (collagen type IV alpha 2 chain)
- DKK2 (dickkopf Wnt signaling pathway inhibitor 2)
- ATRNL1 (attractin like 1)
- LRBA (LPS responsive beige-like anchor protein)
- MAN1A1 (mannosidase alpha class 1A member 1)
- RBMS3 (RNA binding motif single stranded interacting protein 3)
- RET (ret proto-oncogene)

Decreased expression (100):
- DDX1 (DEAD-box helicase 1)
- GAPDH (glyceraldehyde-3-phosphate dehydrogenase)
- PTMA (prothymosin alpha)
- COL1A1 (collagen type I alpha 1 chain)
- H3-3B (H3.3 histone B)
- VIM (vimentin)
- TMSB10 (thymosin beta 10)
- RPLP1 (ribosomal protein lateral stalk subunit P1)
- RPL35A (ribosomal protein L35a)
- NUCKS1 (nuclear casein kinase and cyclin dependent kinase substrate 1)
- ACBD3 (acyl-CoA binding domain containing 3)
- RPL23 (ribosomal protein L23)
- TOP2A (DNA topoisomerase II alpha)
- LMNA (lamin A/C)
- GOLGA4 (golgin A4)
- RPL34 (ribosomal protein L34)
- HELZ (helicase with zinc finger)
- RPL19 (ribosomal protein L19)
- OGA (O-GlcNAcase)
- S100A6 (S100 calcium binding protein A6)
- KDM3A (lysine demethylase 3A)
- NDRG1 (N-myc downstream regulated 1)
- EIF1 (eukaryotic translation initiation factor 1)
- TENT5A (terminal nucleotidyltransferase 5A)
- WDR45B (WD repeat domain 45B)
- NUFIP2 (nuclear FMR1 interacting protein 2)
- ANXA2 (annexin A2)
- P4HA1 (prolyl 4-hydroxylase subunit alpha 1)
- FNBP1 (formin binding protein 1)
- LOC112694756 (uncharaterized LOC112694756)
- RPS21 (ribosomal protein S21)
- CCDC47 (coiled-coil domain containing 47)
- FAM13A (family with sequence similarity 13 member A)
- MARCHF6 (membrane associated ring-CH-type finger 6)
- NPEPPS (aminopeptidase puromycin sensitive)
- RPL38 (ribosomal protein L38)
- HILPDA (hypoxia inducible lipid droplet associated)
- RPS20 (ribosomal protein S20)
- PFKFB4 (6-phosphofructo-2-kinase/fructose-2,6-biphosphatase 4)
- MDM2 (MDM2 proto-oncogene)
- HMGB2 (high mobility group box 2)
- EIF4A1 (eukaryotic translation initiation factor 4A1)
- XPO1 (exportin 1)
- PKM (pyruvate kinase M1/2)
- RAD21 (RAD21 cohesin complex component)
- WSB1 (WD repeat and SOCS box containing 1)
- SEPTIN2 (septin 2)
- CHD9 (chromodomain helicase DNA binding protein 9)
- FKBP10 (FKBP prolyl isomerase 10)
- S100A9 (S100 calcium binding protein A9)
- PRKRIP1 (PRKR interacting protein 1)
- FTL (ferritin light chain)
- KPNB1 (karyopherin subunit beta 1)
- ARID3A (AT-rich interaction domain 3A)
- PNRC1 (proline rich nuclear receptor coactivator 1)
- SPARC (secreted protein acidic and cysteine rich)
- FOXK2 (forkhead box K2)
- GBE1 (1,4-alpha-glucan branching enzyme 1)
- RPLP0 (ribosomal protein lateral stalk subunit P0)
- GDF15 (growth differentiation factor 15)
- PFN1 (profilin 1)
- ZNF292 (zinc finger protein 292)
- DCAF7 (DDB1 and CUL4 associated factor 7)
- RTN4 (reticulon 4)
- RPS6 (ribosomal protein S6)
- RPS13 (ribosomal protein S13)
- CDC27 (cell division cycle 27)
- GARS1 (glycyl-tRNA synthetase 1)
- TRA2A (transformer 2 alpha homolog)
- FAM162A (family with sequence similarity 162 member A)
- SCAF11 (SR-related CTD associated factor 11)
- RPL32 (ribosomal protein L32)
- GNAS (GNAS complex locus)
- SEPTIN7 (septin 7)
- UBE2B (ubiquitin conjugating enzyme E2 B)
- RBM25 (RNA binding motif protein 25)
- UBB (ubiquitin B)
- MDK (midkine)
- LMAN1 (lectin, mannose binding 1)
- MIS18BP1 (MIS18 binding protein 1)
- ARL6IP1 (ARL6 interacting reticulophagy regulator 1)
- EGLN1 (egl-9 family hypoxia inducible factor 1)
- SLC25A37 (solute carrier family 25 member 37)
- BIRC6 (baculoviral IAP repeat containing 6)
- NME2 (NME/NM23 nucleoside diphosphate kinase 2)
- LCORL (ligand dependent nuclear receptor corepressor like)
- PAN3 (poly(A) specific ribonuclease subunit PAN3)
- ATP5F1B (ATP synthase F1 subunit beta)
- RPS19 (ribosomal protein S19)
- TCERG1 (transcription elongation regulator 1)
- NAP1L1 (nucleosome assembly protein 1 like 1)
- VDAC1 (voltage dependent anion channel 1)
- IRF2BP2 (interferon regulatory factor 2 binding protein 2)
- TAF1D (TATA-box binding protein associated factor, RNA polymerase I subunit D)
- RPS24 (ribosomal protein S24)
- LGALS1 (galectin 1)
- UQCRB (ubiquinol-cytochrome c reductase binding protein)
- RRBP1 (ribosome binding protein 1)
- ANKRD12 (ankyrin repeat domain 12)
- RPL31 (ribosomal protein L31)
